Gene list: CPC005 A549 24H-quinacrine dihydrochloride dihydrate-10.0
Species: Homo sapiens
Database: Enrichr library LINCS L1000 Chem Pert
Set type: genes differentially expressed after treatment with a drug or compound
Resource: https://clue.io/

Up-regulated or higher (42):
ADAP1, ALG12, ANGEL2, AP1M2, ASGR2, ASMTL, B3GNT1, BCL6, CD209, CDKL3, CHGA, CORO1A, CRYGA, CRYGB, CRYGC, CYLD, CYP1A2, DLEC1, ESR1, FGF5, FZD7, HES2, HLCS, HSPA1L, IFNGR1,
ITCH, ITGB4, KLHL22, KRT4, LIMCH1, NFIB, NR0B2, NUDT21, PATJ, PSMB4, RAD9A, RASA1, RIPOR1, SASH3, SLC5A6, TANK, TBC1D1

Down-regulated or lower (65):
- ANKRA2 (ankyrin repeat family A member 2)
- GP2 (glycoprotein 2)
- CD6 (CD6 molecule)
- JMJD6 (jumonji domain containing 6, arginine demethylase and lysine hydroxylase)
- PTGER4 (prostaglandin E receptor 4)
- ACAA1 (acetyl-CoA acyltransferase 1)
- APEH (acylaminoacyl-peptide hydrolase)
- FEZ2 (fasciculation and elongation protein zeta 2)
- EPOR (erythropoietin receptor)
- EED (embryonic ectoderm development)
- BID (BH3 interacting domain death agonist)
- MAP2K2 (mitogen-activated protein kinase kinase 2)
- AICDA (activation induced cytidine deaminase)
- EML3 (EMAP like 3)
- IPO13 (importin 13)
- ADAM11 (ADAM metallopeptidase domain 11)
- GATA4 (GATA binding protein 4)
- ADGRB1 (adhesion G protein-coupled receptor B1)
- IGHM (immunoglobulin heavy constant mu)
- DYNLL1 (dynein light chain LC8-type 1)
- CTSD (cathepsin D)
- SMNDC1 (survival motor neuron domain containing 1)
- CENPC (centromere protein C)
- DOCK6 (dedicator of cytokinesis 6)
- NOS3 (nitric oxide synthase 3)
- ELAVL1 (ELAV like RNA binding protein 1)
- CARMIL1 (capping protein regulator and myosin 1 linker 1)
- STAT5B (signal transducer and activator of transcription 5B)
- DLAT (dihydrolipoamide S-acetyltransferase)
- HERC4 (HECT and RLD domain containing E3 ubiquitin protein ligase 4)
- CA12 (carbonic anhydrase 12)
- AMDHD2 (amidohydrolase domain containing 2)
- ADH5 (alcohol dehydrogenase 5 (class III), chi polypeptide)
- REG1CP (regenerating family member 1 gamma, pseudogene)
- HOXD10 (homeobox D10)
- ASMT (acetylserotonin O-methyltransferase)
- BZW1 (basic leucine zipper and W2 domains 1)
- TSKU (tsukushi, small leucine rich proteoglycan)
- NUDCD3 (NudC domain containing 3)
- ATP6V0E1 (ATPase H+ transporting V0 subunit e1)
- ATP2A3 (ATPase sarcoplasmic/endoplasmic reticulum Ca2+ transporting 3)
- CASP6 (caspase 6)
- CNOT8 (CCR4-NOT transcription complex subunit 8)
- CASP10 (caspase 10)
- STUB1 (STIP1 homology and U-box containing protein 1)
- CEP85 (centrosomal protein 85)
- ACVRL1 (activin A receptor like type 1)
- C2CD2 (C2 calcium dependent domain containing 2)
- BAHD1 (bromo adjacent homology domain containing 1)
- CMPK1 (cytidine/uridine monophosphate kinase 1)
- JADE2 (jade family PHD finger 2)
- WASF3 (WASP family member 3)
- CLEC4A (C-type lectin domain family 4 member A)
- ARID5B (AT-rich interaction domain 5B)
- SPR (sepiapterin reductase)
- FUBP1 (far upstream element binding protein 1)
- CRYZ (crystallin zeta)
- TWF2 (twinfilin actin binding protein 2)
- CHTOP (chromatin target of PRMT1)
- LSM14A (LSM14A mRNA processing body assembly factor)
- ZNF586 (zinc finger protein 586)
- BHLHE40 (basic helix-loop-helix family member e40)
- DECR1 (2,4-dienoyl-CoA reductase 1)
- FMO2 (flavin containing dimethylaniline monoxygenase 2)
- SORBS3 (sorbin and SH3 domain containing 3)
